Gene list: 9hr chlorpropamide
Species: Rattus norvegicus
Database: Enrichr library TG GATES 2020
Set type: genes differentially expressed in rat or human cells and tissues after a compound
Resource: https://toxico.nibiohn.go.jp/english/

Genes (66):
- Nupr1 (nuclear protein 1, transcriptional regulator)
- Cars1 (cysteinyl-tRNA synthetase 1)
- Otub2 (OTU deubiquitinase, ubiquitin aldehyde binding 2)
- Elovl6 (ELOVL fatty acid elongase 6)
- Acmsd (aminocarboxymuconate semialdehyde decarboxylase)
- Arpc4 (actin related protein 2/3 complex, subunit 4)
- Psat1 (phosphoserine aminotransferase 1)
- Snx14 (sorting nexin 14)
- Tnfrsf14 (TNF receptor superfamily member 14)
- Tmem140 (transmembrane protein 140)
- Id4 (inhibitor of DNA binding 4)
- Jund (JunD proto-oncogene, AP-1 transcription factor subunit)
- Bcl6b (BCL6B, transcription repressor)
- Itgax (integrin subunit alpha X)
- Gpx2 (glutathione peroxidase 2)
- Chi3l1 (chitinase 3 like 1)
- Clec7a (C-type lectin domain containing 7A)
- C5h1orf210 (similar to human chromosome 1 open reading frame 210)
- Atp2b2 (ATPase plasma membrane Ca2+ transporting 2)
- Fdft1 (farnesyl diphosphate farnesyl transferase 1)
- Cyfip2 (cytoplasmic FMR1 interacting protein 2)
- Ccnd1 (cyclin D1)
- Twnk (twinkle mtDNA helicase)
- Idi1 (isopentenyl-diphosphate delta isomerase 1)
- LILRB4A
- Cdh17 (cadherin 17)
- Fabp4 (fatty acid binding protein 4)
- Cyp26b1 (cytochrome P450, family 26, subfamily b, polypeptide 1)
- Slc6a9 (solute carrier family 6 member 9)
- Cep70 (centrosomal protein 70)
- Rbp1 (retinol binding protein 1)
- Flna (filamin A)
- Ccl3 (C-C motif chemokine ligand 3)
- Akr1b15 (aldo-keto reductase family 1 member B15)
- Aebp2 (AE binding protein 2)
- Itgae (integrin subunit alpha E)
- Mis18a (MIS18 kinetochore protein A)
- Cstpp1 (centriolar satellite-associated tubulin polyglutamylase complex regulator 1)
- Dixdc1 (DIX domain containing 1)
- Nt5e (5' nucleotidase, ecto)
- Fasn (fatty acid synthase)
- Ifit2 (interferon-induced protein with tetratricopeptide repeats 2)
- Igfbp1 (insulin-like growth factor binding protein 1)
- Tnfaip8l1 (TNF alpha induced protein 8 like 1)
- Lrp5 (LDL receptor related protein 5)
- Lrat (lecithin retinol acyltransferase)
- Isg15 (ISG15 ubiquitin-like modifier)
- Olr59 (olfactory receptor 59)
- Lpp (LIM domain containing preferred translocation partner in lipoma)
- Angptl4 (angiopoietin-like 4)
- Cers6 (ceramide synthase 6)
- Ptprj (protein tyrosine phosphatase, receptor type, J)
- Dhcr7 (7-dehydrocholesterol reductase)
- Por (cytochrome p450 oxidoreductase)
- Sesn1 (sestrin 1)
- H2-q7-ps1 (histocompatibility 2, Q region locus 7 like, pseudogene 1)
- Tatdn3 (TatD DNase domain containing 3)
- Plin2 (perilipin 2)
- Il13ra2 (interleukin 13 receptor subunit alpha 2)
- Ccn2 (cellular communication network factor 2)
- Pla2g12a (phospholipase A2, group XIIA)
- Psph (phosphoserine phosphatase)
- Gadl1 (glutamate decarboxylase-like 1)
- Ppm1k (protein phosphatase, Mg2+/Mn2+ dependent, 1K)
- Ogt (O-linked N-acetylglucosamine (GlcNAc) transferase)
- Mest (mesoderm specific transcript)
